Organism: Rattus norvegicus
Source: Enrichr library DrugMatrix
Set type: genes differentially expressed in rat or human cells and tissues after a compound
Resource: https://ntp.niehs.nih.gov/drugmatrix/

Up-regulated or higher (301):
A2m, Abcb11, Abcc2, Abcc3, Abhd14b, Acaa1b, Acadvl, Acly, Acsl4, Acta2, Adi1, Adss2, Adtrp, Aifm1, Ak3, Akr1a1, Akr1c14, Akr1d1, Akr7a3, Alb, Aox1, Ap2m1, Apoa1, Apoa2, Arf5,
Atp5f1d, Atp5mc1, Atp5mc2, Atp5pb, Atp5po, Atp6v0b, Atp6v1c1, Bag3, Bcap31, Bkgd, Bpnt1, Bri3, Bsg, Btf3, C13h1orf115, C18h18orf32, C1qbp, C5h1orf210, Calm2, Cavin3, Ccs, Cd14, Cd302, Cdc42, Cdv3l1,
Ces1c, CES5, Cidea, Cisd1, Cldn3, Clu, Cmpk1, Coa5, Comt, Comtd1, Copb2, Cox5a, Cp, Cpq, Creg1, Ctsc, Ctsl, Cxcl1, Cyb5a, Cycs, Cyp1a2, Cyp2c11, Cyp2c22, Cyp2c6, Cyp3a18,
Cyp3a23-3a1, Cyp3a9, Ddc, Decr1, Degs1, Dpys, Dsp, Dstn, Dynll2, Ebpl, Echdc2, Ehhadh, Eif2s1, Eif2s2, Eif3g, Emc3, Epcam, Ephx1, Ephx2, Ethe1, Fads1, Fah, Fahd2a, Fasn, Fmo3,
Fmo5, Ftcd, Fth1, Furin, G3bp2, Gadd45a, Gamt, Gclc, Gclm, Gda, Glyatl2, Gnb1, Gnpnat1, Grpel1, Gsr, Gsta2, Gstm1, Gsta3, Gstt3, Gys2, Hadhb, Hcfc1r1, Herpud1, Higd2a, Hikeshi, Hmgn1,
Hmox1, Hnrnpf, Hoga1, Hprt1, Hsd17b2, Hspa8, Hspb8, Hspe1, Immt, Inmt, Ipo7, Itpa, Ivns1abp, Jagn1, Khk, Lamp1, Ldhd, LOC120101643, Lsr, Lurap1l, Macrod1, Mal2, Manba, Mbl1, Mdh2,
Me1, Mgst1, Micos10, Mif, Minpp1, Mpc1, Mrpl14, Mrpl15, Mrpl17, Mrpl53, Mrps23, Mrps31, Mrps7, Mst1, Mtarc1, Mtch2, Mtss1, Myadm, Myd88, Myh9, Ncln, Ndufb5, Ndufs7, Nedd4, Nedd8,
Nefm, Nek6, Nfe2l2, Nherf1, Nifk, Nme2, Nme3, Npm1, Nqo1, Orm1, Papolb, Pbld1, Pcbp1, Pcsk6, Pdlim1, Pfdn1, Pfkfb1, Pgam1, Pgk1, Pgrmc1, Pkp2, Plau, Plbd2, Plin3, Pmvk,
Pnpla2, Pnpt1, Pold4, Ppa1, Ppp2r1b, Ppp3r1, Prdx1, Prdx4, Psma6, Psmb3, Psmb7, Psmc5, Psmd4, Ptgr1, Puf60, Rab11a, Rack1, Reep6, Retreg1, Rex1bd, Rexo2, RGD1561181, RGD1564906, Rpl18, Rpl23,
Rpl6, Rps10, Rps19, Rpsa, Sar1b, Sc5d, Sccpdh, Sdhb, Sdhd, Sec11a, Sec22b, Selenof, Serpina10, Serpina3n, Serpind1, Shmt2, Slc22a1, Slc22a18, Slc25a10, Slc25a20, Slc25a3, Slc27a2, Slc2a2, Slc39a4, Slc3a2,
Slc7a7, Smim14, Snx3, Snx5, Sod1, Sod2, Srm, Srxn1, Ssr2, Stap2, Stard10, Stat3, Stradb, Suclg1, SULT1C1, Tcp1, Tfrc, Thnsl2, Timm13, Timm17a, Timm23, Tmem14c, Tmem205, Tmem97, Tmt1a,
Tprg1l, Tpsb2, Trappc13, Trappc6a, Tuba1b, Tubb4b, Ube2b, Ube2z, Ubqln1, Ugdh, UGT1A6, Ugt2b15, Uqcrc2, Urah, Usp47, Vps25, Vps29, Vrk3, Wbp2, Wdr12, Wdr83os, Xirp1, Yipf1, Ywhag, Ywhah

Down-regulated or lower (299):
G0s2, Ctss, Mgat3, Rida, Nfib, Ces1e, Arhgef19, Lcat, Cd74, Fcna, H1f0, Wfdc2, Dnajb9, Cdc50a, Asgr2, Hao2, Rbp1, Rnaset2, Ldhal1, Sult1a1, Pc, Kmt2b, Hrg, Psma5, Sult2a1,
Nptxr, Nsdhl, Map2k5, Vtn, Acat1, Clpx, Plac8, Adamts1, C9, Lhpp, Smad5, Chst10, Hmgcs1, Icam1, Cdh1, Socs2, Prph, Npc2, Clta, C1qb, Kank1, Notch2, Hp, Gckr, Hypk,
Klf15, Serping1, Kat2b, Ca3, Msmo1, Baat, Lipc, LOC690768, Htra1, Tmed9, Enpep, Igfbp3, Fcgr3a, Isca2, Adh1c, Rpl39, Ly86, Abca8a, Ndufb8, Cxcl12, Itih4, Pon1, Gmfg, Lman1, Mxd4,
Aldh3a2, Gnmt, Dapk1, Rps15, Pgap6, C4bpa, Glul, Napa, Slco2b1, Stat1, Slc38a2, Slc25a25, Fbxw5, C1qa, Rab38, Plbd1, Phb2, Mrpl43, Nlgn2, Nrep, Pck1, Hnrnpm, Acox2, Hmga2, Scn4a,
Sdf2l1, Tat, Aadat, Psmb10, Pnp, Anpep, Amfr, Pacc1, Naxd, Gls2, Snrnp25, Ugp2, Eef1b2, Apoc1, Gjb1, Pabir1, Clk4, Dnase1l3, Psma2, Dnajc3, Oaf, Mrps5, Etfb, Kctd6, Apoa5,
Id2, Pemt, Psme1, Vps51, Capn15, Tmem214, Cyp7a1, Cdo1, Rps17, Acadl, Plaat3, Psme2, Tmed7, Sparc, Mfsd2a, Ibsp, Popdc2, Pkdcc, Adprs, Hsd17b6, Adipor2, Prodh2, Atp5f1a, Slc34a2, Otc,
Mag, Tmem176a, Ybx1, Inpp5d, Azgp1, Selenow, Rps3a, Prodh1, Atp1b1, Rrp7a, As3mt, Dab2ip, RT1-DMb, Ahcy, C1qc, Peli1, Txn1, Rnase4, RGD1309362, Dexi, Cyp2e1, Stac3, Atp5mc3, Cpb2, Dgat2,
Cbs, Use1, Adra2b, G6pc1, Ca5a, Ndufb7, Bckdhb, Sert1, Tyrobp, Fbp1, C4bpb, Maob, Gucy1b2, Mtarc2, Son, Gc, Inhbe, Mat1a, Slpi, C2, Rab29, Rps6, Tsc22d1, Psma4, Insig2,
Manf, Vegfa, Glod5, RT1-Da, Tm9sf2, Kcna2, Rpl32, Ankrd13c, St3gal6, Tsku, Ghdc, Apcs, Cxxc5, Pigr, Cyp4f6, Abcc6, Kmo, Phlda3, Ttn, Ldha, Tob2, Kdelr2, Retsat, Ei24, Sigmar1,
Fabp7, Pts, Slc40a1, Rpl10, Pah, Lrp1, Os9, Csrp1, Srd5a1, C3, C1s, Ccl6, Psmb9, Kdelr1, Ndufa3, Fabp1, Pxmp2, Papss2, Uqcrh, Ang, RGD1565889, Ctsh, Rps11, Tpt1, Serpina11,
Gbe1, Polr2i, Reln, Tst, Nt5e, Acaa2, Marchf6, Nudt16, Serpina3c, Plpp3, Amacr, Itih3, Kynu, Ddx6, HSD3B, Pnrc1, Crot, Tnf, Prkd3, Fetub, Hspa5, Pecr, Stt3b, Bach1, Acadm,
Fbxo9, Acox1, Spp2, Wbp1l, Hal, Cfi, Banf1, Mmp2, Timm8a1, Aif1, Tacr1, Ppp1r3c, Aldh6a1, Selenop, Arap1, Adora3, Rps8, Trim5, LOC100910973, Rai14, Apoe, Tmem150a, Sult1e1, Gck

Set: Promethazine-113 mg/kg in Saline-Rat-Liver-5d
